Set: CHEMBL217125
Species: Homo sapiens
Database: Enrichr library Proteomics Drug Atlas 2023
Set type: proteins whose abundance changes after treatment with a compound
Resource: https://www.nature.com/articles/s41587-022-01539-0

Up-regulated or higher (146):
- RNF14 (ring finger protein 14)
- RPS29 (ribosomal protein S29)
- PARL (presenilin associated rhomboid like)
- AMZ2 (archaelysin family metallopeptidase 2)
- TBC1D13 (TBC1 domain family member 13)
- TMEM200A (transmembrane protein 200A)
- EEF1A1 (eukaryotic translation elongation factor 1 alpha 1)
- SAYSD1 (SAYSVFN motif domain containing 1)
- DNM1L (dynamin 1L)
- SSB (small RNA binding exonuclease protection factor La)
- LYPLA2 (lysophospholipase 2)
- DENND5A (DENN domain containing 5A)
- RPL14 (ribosomal protein L14)
- SUPT4H1 (SPT4 homolog, DSIF elongation factor subunit)
- AURKAIP1 (aurora kinase A interacting protein 1)
- TNFAIP1 (TNF alpha induced protein 1)
- MIB2 (MIB E3 ubiquitin protein ligase 2)
- RPL37 (ribosomal protein L37)
- TMPO (thymopoietin)
- FAH (fumarylacetoacetate hydrolase)
- CNOT11 (CCR4-NOT transcription complex subunit 11)
- HNRNPU (heterogeneous nuclear ribonucleoprotein U)
- RPL24 (ribosomal protein L24)
- DTWD2 (DTW motif tRNA-uridine aminocarboxypropyltransferase 2)
- FAM8A1 (family with sequence similarity 8 member A1)
- ABCF1 (ATP binding cassette subfamily F member 1)
- LARP4B (La ribonucleoprotein 4B)
- SMIM12 (small integral membrane protein 12)
- BAIAP2 (BAR/IMD domain containing adaptor protein 2)
- SH2B1 (SH2B adaptor protein 1)
- ERCC1 (ERCC excision repair 1, endonuclease non-catalytic subunit)
- TBC1D22B (TBC1 domain family member 22B)
- NDUFA12 (NADH:ubiquinone oxidoreductase subunit A12)
- ING4 (inhibitor of growth family member 4)
- TBC1D30 (TBC1 domain family member 30)
- PCSK6 (proprotein convertase subtilisin/kexin type 6)
- FCHSD2 (FCH and double SH3 domains 2)
- EWSR1 (EWS RNA binding protein 1)
- CCNY (cyclin Y)
- COMMD3 (COMM domain containing 3)
- PABPN1 (poly(A) binding protein nuclear 1)
- STX10 (syntaxin 10)
- SLC17A5 (solute carrier family 17 member 5)
- LLPH (LLP homolog, long-term synaptic facilitation factor)
- TECPR2 (tectonin beta-propeller repeat containing 2)
- RASAL1 (RAS protein activator like 1)
- PPT2 (palmitoyl-protein thioesterase 2)
- ARL6IP6 (ARF like GTPase 6 interacting protein 6)
- SNX19 (sorting nexin 19)
- RBAK (RB associated KRAB zinc finger)
- USP48 (ubiquitin specific peptidase 48)
- UBL5 (ubiquitin like 5)
- RPL35 (ribosomal protein L35)
- MRPS18C (mitochondrial ribosomal protein S18C)
- MBP (myelin basic protein)
- APRT (adenine phosphoribosyltransferase)
- AEBP2 (AE binding protein 2)
- ATP5F1E (ATP synthase F1 subunit epsilon)
- EVI5 (ecotropic viral integration site 5)
- PPP2CA (protein phosphatase 2 catalytic subunit alpha)
- POLR2L (RNA polymerase II, I and III subunit L)
- SLC49A4 (solute carrier family 49 member 4)
- DHCR24 (24-dehydrocholesterol reductase)
- ZNF16 (zinc finger protein 16)
- AVEN (apoptosis and caspase activation inhibitor)
- NECTIN2 (nectin cell adhesion molecule 2)
- MED18 (mediator complex subunit 18)
- ALKBH5 (alkB homolog 5, RNA demethylase)
- FBRS (fibrosin)
- RPE (ribulose-5-phosphate-3-epimerase)
- TTC9C (tetratricopeptide repeat domain 9C)
- KIAA1586 (KIAA1586)
- ELOF1 (elongation factor 1)
- RELB (RELB proto-oncogene, NF-kB subunit)
- MDK (midkine)
- GPATCH3 (G-patch domain containing 3)
- ZFPM1 (zinc finger protein, FOG family member 1)
- YBX3 (Y-box binding protein 3)
- ST13 (ST13 Hsp70 interacting protein)
- PRR3 (proline rich 3)
- RHOC (ras homolog family member C)
- DEPDC1B (DEP domain containing 1B)
- CALM2 (calmodulin 2)
- HLA-B (major histocompatibility complex, class I, B)
- MRPL33 (mitochondrial ribosomal protein L33)
- HAUS8 (HAUS augmin like complex subunit 8)
- CASKIN1 (CASK interacting protein 1)
- MTHFD2 (methylenetetrahydrofolate dehydrogenase (NADP+ dependent) 2, methenyltetrahydrofolate cyclohydrolase)
- MICB (MHC class I polypeptide-related sequence B)
- ENDOG (endonuclease G)
- PRELID3B (PRELI domain containing 3B)
- AGPAT4 (1-acylglycerol-3-phosphate O-acyltransferase 4)
- COL14A1 (collagen type XIV alpha 1 chain)
- ATOX1 (antioxidant 1 copper chaperone)
- TRMT44 (tRNA methyltransferase 44 homolog)
- AAGAB (alpha and gamma adaptin binding protein)
- TMCO4 (transmembrane and coiled-coil domains 4)
- ZC3H14 (zinc finger CCCH-type containing 14)
- COQ6 (coenzyme Q6, monooxygenase)
- MICOS10 (mitochondrial contact site and cristae organizing system subunit 10)
- SH3PXD2A (SH3 and PX domains 2A)
- EIF2B4 (eukaryotic translation initiation factor 2B subunit delta)
- UBL7 (ubiquitin like 7)
- DGAT1 (diacylglycerol O-acyltransferase 1)
- RPL36 (ribosomal protein L36)
- ZC3H3 (zinc finger CCCH-type containing 3)
- HAUS2 (HAUS augmin like complex subunit 2)
- BICD1 (BICD cargo adaptor 1)
- CCNDBP1 (cyclin D1 binding protein 1)
- SRSF6 (serine and arginine rich splicing factor 6)
- TMEM222 (transmembrane protein 222)
- ARL15 (ARF like GTPase 15)
- TUBA1C (tubulin alpha 1c)
- KLHDC8B (kelch domain containing 8B)
- SLC67A1 (solute carrier family 67 member 1)
- FCSK (fucose kinase)
- COX5B (cytochrome c oxidase subunit 5B)
- SPRTN (SprT-like N-terminal domain)
- UFC1 (ubiquitin-fold modifier conjugating enzyme 1)
- ZNF814 (zinc finger protein 814)
- MICAL1 (microtubule associated monooxygenase, calponin and LIM domain containing 1)
- COPZ1 (coat protein complex I subunit zeta 1)
- TRNP1 (TMF1 regulated nuclear protein 1)
- PPP1R2B (PPP1R2 family member B)
- GNG5 (G protein subunit gamma 5)
- BBS1 (Bardet-Biedl syndrome 1)
- KPNA1 (karyopherin subunit alpha 1)
- EEF2KMT (eukaryotic elongation factor 2 lysine methyltransferase)
- TNFRSF10B (TNF receptor superfamily member 10b)
- DDTL (D-dopachrome tautomerase like)
- SYTL3 (synaptotagmin like 3)
- ABHD17A (abhydrolase domain containing 17A, depalmitoylase)
- ZNF655 (zinc finger protein 655)
- AMD1 (adenosylmethionine decarboxylase 1)
- SPATA33 (spermatogenesis associated 33)
- AGAP2 (ArfGAP with GTPase domain, ankyrin repeat and PH domain 2)
- B3GNT2 (UDP-GlcNAc:betaGal beta-1,3-N-acetylglucosaminyltransferase 2)
- CEP152 (centrosomal protein 152)
- FOXC1 (forkhead box C1)
- ZBTB7A (zinc finger and BTB domain containing 7A)
- SERINC1 (serine incorporator 1)
- KLHL21 (kelch like family member 21)
- LEPROTL1 (leptin receptor overlapping transcript like 1)
- NKX2-8 (NK2 homeobox 8)
- ACP1 (acid phosphatase 1)
- CENPS (centromere protein S)

Down-regulated or lower (145):
- ABCD4 (ATP binding cassette subfamily D member 4)
- ABHD4 (abhydrolase domain containing 4, N-acyl phospholipase B)
- ADAM22 (ADAM metallopeptidase domain 22)
- ADPRH (ADP-ribosylarginine hydrolase)
- AGFG2 (ArfGAP with FG repeats 2)
- ANKH (ANKH inorganic pyrophosphate transport regulator)
- ANKRD44 (ankyrin repeat domain 44)
- APAF1 (apoptotic peptidase activating factor 1)
- APBA3 (amyloid beta precursor protein binding family A member 3)
- ARHGEF4 (Rho guanine nucleotide exchange factor 4)
- ATF6B (activating transcription factor 6 beta)
- ATP7B (ATPase copper transporting beta)
- AZGP1 (alpha-2-glycoprotein 1, zinc-binding)
- B3GALNT2 (beta-1,3-N-acetylgalactosaminyltransferase 2)
- B3GNT3 (UDP-GlcNAc:betaGal beta-1,3-N-acetylglucosaminyltransferase 3)
- BAHCC1 (BAH domain and coiled-coil containing 1)
- BEND7 (BEN domain containing 7)
- BRD10 (bromodomain containing 10)
- CAMK1 (calcium/calmodulin dependent protein kinase I)
- CCDC158 (coiled-coil domain containing 158)
- CCDC90B (coiled-coil domain containing 90B)
- CD55 (CD55 molecule (Cromer blood group))
- CD99 (CD99 molecule (Xg blood group))
- CEP128 (centrosomal protein 128)
- CREG1 (cellular repressor of E1A stimulated genes 1)
- CTSH (cathepsin H)
- DGKD (diacylglycerol kinase delta)
- DKK1 (dickkopf Wnt signaling pathway inhibitor 1)
- DMD (dystrophin)
- DMWD (DM1 locus, WD repeat containing)
- DNAH9 (dynein axonemal heavy chain 9)
- DPY19L2 (dpy-19 like 2)
- DST (dystonin)
- DUS4L (dihydrouridine synthase 4 like)
- ELFN2 (extracellular leucine rich repeat and fibronectin type III domain containing 2)
- FARP2 (FERM, ARH/RhoGEF and pleckstrin domain protein 2)
- FBXL16 (F-box and leucine rich repeat protein 16)
- FBXL17 (F-box and leucine rich repeat protein 17)
- FBXO31 (F-box protein 31)
- FKBP1A (FKBP prolyl isomerase 1A)
- FKBP2 (FKBP prolyl isomerase 2)
- FOXM1 (forkhead box M1)
- FSD1L (fibronectin type III and SPRY domain containing 1 like)
- FTL (ferritin light chain)
- FXR1 (FMR1 autosomal homolog 1)
- GID4 (GID complex subunit 4 homolog)
- GOLIM4 (golgi integral membrane protein 4)
- GPATCH2L (G-patch domain containing 2 like)
- GPR180 (G protein-coupled receptor 180)
- HIPK2 (homeodomain interacting protein kinase 2)
- HNRNPC (heterogeneous nuclear ribonucleoprotein C)
- IP6K1 (inositol hexakisphosphate kinase 1)
- IP6K2 (inositol hexakisphosphate kinase 2)
- JPT1 (Jupiter microtubule associated homolog 1)
- KDELR1 (KDEL endoplasmic reticulum protein retention receptor 1)
- KHK (ketohexokinase)
- KMT2B (lysine methyltransferase 2B)
- LAGE3 (L antigen family member 3)
- LAMA3 (laminin subunit alpha 3)
- LPIN1 (lipin 1)
- MAPK9 (mitogen-activated protein kinase 9)
- MCOLN1 (mucolipin TRP cation channel 1)
- MOB2 (MOB kinase activator 2)
- MPC2 (mitochondrial pyruvate carrier 2)
- MREG (melanoregulin)
- MSRB2 (methionine sulfoxide reductase B2)
- MTG1 (mitochondrial ribosome associated GTPase 1)
- MTMR10 (myotubularin related protein 10)
- MTUS2 (microtubule associated scaffold protein 2)
- MYT1 (myelin transcription factor 1)
- NDST1 (N-deacetylase and N-sulfotransferase 1)
- NEK4 (NIMA related kinase 4)
- NME6 (NME/NM23 nucleoside diphosphate kinase 6)
- OGFOD2 (2-oxoglutarate and iron dependent oxygenase domain containing 2)
- PARP12 (poly(ADP-ribose) polymerase family member 12)
- PCGF3 (polycomb group ring finger 3)
- PEX13 (peroxisomal biogenesis factor 13)
- PIP (prolactin induced protein)
- PLEC (plectin)
- PNPLA2 (patatin like domain 2, triacylglycerol lipase)
- PPP2R5C (protein phosphatase 2 regulatory subunit B'gamma)
- PROSER1 (proline and serine rich 1)
- PUS3 (pseudouridine synthase 3)
- RAPGEF2 (Rap guanine nucleotide exchange factor 2)
- RAPGEF5 (Rap guanine nucleotide exchange factor 5)
- RASSF7 (Ras association domain family member 7)
- RASSF8 (Ras association domain family member 8)
- REV3L (REV3 like, DNA directed polymerase zeta catalytic subunit)
- RFXAP (regulatory factor X associated protein)
- RGPD2 (RANBP2 like and GRIP domain containing 2)
- RNF149 (ring finger protein 149)
- RNFT2 (ring finger protein, transmembrane 2)
- RUFY3 (RUN and FYVE domain containing 3)
- RXYLT1 (ribitol xylosyltransferase 1)
- SARDH (sarcosine dehydrogenase)
- SEMG2 (semenogelin 2)
- SENP1 (SUMO specific peptidase 1)
- SEZ6L2 (seizure related 6 homolog like 2)
- SIN3B (SIN3 transcription regulator family member B)
- SLC25A36 (solute carrier family 25 member 36)
- SLC25A46 (solute carrier family 25 member 46)
- SLC2A13 (solute carrier family 2 member 13)
- SLC44A2 (solute carrier family 44 member 2 (CTL2 blood group))
- SLC9A7 (solute carrier family 9 member A7)
- SLF2 (SMC5/6 complex localization factor 2)
- SNX16 (sorting nexin 16)
- SOCS2 (suppressor of cytokine signaling 2)
- SPPL2A (signal peptide peptidase like 2A)
- SPRED2 (sprouty related EVH1 domain containing 2)
- SULT1A1 (sulfotransferase family 1A member 1)
- TINAGL1 (tubulointerstitial nephritis antigen like 1)
- TMEM260 (transmembrane protein 260)
- TMEM87A (transmembrane protein 87A)
- TMEM9B (TMEM9 domain family member B)
- TMLHE (trimethyllysine hydroxylase, epsilon)
- TMPPE (transmembrane protein with metallophosphoesterase domain)
- TNFRSF10D (TNF receptor superfamily member 10d)
- TNXB (tenascin XB)
- TOB2 (transducer of ERBB2, 2)
- TPM1 (tropomyosin 1)
- TRIM44 (TRIM family member 44)
- TRMT13 (tRNA methyltransferase 13)
- TTLL4 (tubulin tyrosine ligase like 4)
- TXN2 (thioredoxin 2)
- UBXN8 (UBX domain protein 8)
- UEVLD (UEV and lactate/malate dehyrogenase domains)
- USB1 (U6 snRNA biogenesis phosphodiesterase 1)
- USP6NL (USP6 N-terminal like)
- USPL1 (ubiquitin specific peptidase like 1)
- VAV1 (vav guanine nucleotide exchange factor 1)
- VDR (vitamin D receptor)
- VPS52 (VPS52 subunit of GARP complex)
- WDR54 (WD repeat domain 54)
- XIRP2 (xin actin binding repeat containing 2)
- YY1AP1 (YY1 associated protein 1)
- ZBTB20 (zinc finger and BTB domain containing 20)
- ZC3H6 (zinc finger CCCH-type containing 6)
- ZKSCAN1 (zinc finger with KRAB and SCAN domains 1)
- ZNF121 (zinc finger protein 121)
- ZNF169 (zinc finger protein 169)
- ZNF440 (zinc finger protein 440)
- ZNF483 (zinc finger protein 483)
- ZNF544 (zinc finger protein 544)
- ZNF670 (zinc finger protein 670)
- ZNF92 (zinc finger protein 92)
